# LJP006 MCF10A 3H-KIN001-043-0.12

Organism: Homo sapiens
Source: Enrichr library LINCS L1000 Chem Pert
Set type: genes differentially expressed after treatment with a drug or compound
Resource: https://clue.io/

Up-regulated or higher (42):
- PNMA2 (PNMA family member 2)
- SERPINA3 (serpin family A member 3)
- FCGBP (Fc gamma binding protein)
- THBS1 (thrombospondin 1)
- COL1A1 (collagen type I alpha 1 chain)
- KRT19 (keratin 19)
- TMEM158 (transmembrane protein 158)
- TFPI2 (tissue factor pathway inhibitor 2)
- PPP1R3C (protein phosphatase 1 regulatory subunit 3C)
- SLC2A3 (solute carrier family 2 member 3)
- NEFH (neurofilament heavy chain)
- IL1B (interleukin 1 beta)
- CRABP2 (cellular retinoic acid binding protein 2)
- SMAGP (small cell adhesion glycoprotein)
- INA (internexin neuronal intermediate filament protein alpha)
- HOXC6 (homeobox C6)
- B4GALT1 (beta-1,4-galactosyltransferase 1)
- CYP1B1 (cytochrome P450 family 1 subfamily B member 1)
- STC1 (stanniocalcin 1)
- IGFBP5 (insulin like growth factor binding protein 5)
- TNFAIP6 (TNF alpha induced protein 6)
- MKNK2 (MAPK interacting serine/threonine kinase 2)
- CYP1A1 (cytochrome P450 family 1 subfamily A member 1)
- GRB10 (growth factor receptor bound protein 10)
- CALD1 (caldesmon 1)
- PAN2 (poly(A) specific ribonuclease subunit PAN2)
- BIN1 (bridging integrator 1)
- PCOLCE2 (procollagen C-endopeptidase enhancer 2)
- MAB21L2 (mab-21 like 2)
- VCAN (versican)
- ANPEP (alanyl aminopeptidase, membrane)
- PVALB (parvalbumin)
- SERPINF1 (serpin family F member 1)
- NFATC3 (nuclear factor of activated T cells 3)
- TTR (transthyretin)
- CSAD (cysteine sulfinic acid decarboxylase)
- GLUL (glutamate-ammonia ligase)
- SDC2 (syndecan 2)
- HLA-DQB1 (major histocompatibility complex, class II, DQ beta 1)
- MPZL2 (myelin protein zero like 2)
- SPINK1 (serine peptidase inhibitor Kazal type 1)
- SYNGR3 (synaptogyrin 3)

Down-regulated or lower (37):
ABLIM1, AKR1C3, ALCAM, ALDH2, ATP9A, CDH11, CDKN1C, CLNS1A, CNPY3, CREG1, CTSH, DSP, EAPP, EIF1AY, H2BC8, IFI27, IKZF1, KIF14, MAT2B, NTS, OPN3, PHACTR2, PRKACB, RPS6KA5, S100A7,
SGK1, SHTN1, SLC27A2, SLC5A3, SPARC, TALDO1, TNFAIP8, TNFSF10, TNS3, TPSAB1, TSC22D1, WSB1
